# GAK knockdown 96h HA1E

Organism: Homo sapiens
Source: Enrichr library L1000 Kinase and GPCR Perturbations
Set type: genes differentially expressed after knockdown, knockout, mutation or overexpression of the named gene
Resource: https://clue.io/

Up-regulated or higher (300):
ACOX1 ACSL6 ACTN3 ADCK2 AGFG2 AGRP ALDH5A1 ALPI AMPD3 ANGEL1 ANKMY1 ANKRD26 AOC2 AOC4P AP3S2 API5 APPBP2 ARFGAP1 ARSD ATP2C2 B4GALT6 BCL2L10 BMP8B BRIP1 BRSK2
BTBD18 BTN2A3P C10orf95 C22orf31 CACNA1G CACNA1I CAMK2A CCDC40 CCIN CD209 CDH22 CDH7 CDH8 CEP250 CFAP410 CFAP74 CNTN2 COQ8A CPLANE2 CRKL CYP2R1 DAGLA DCAF4 DCAKD DDB2
DENND5B DGCR8 DLX4 DLX6 DNAAF1 DNAAF8 DNAH2 DNAH9 DNAJA3 DNAJB12 DNAJC16 DOCK5 DPYSL4 DRD4 DRICH1 DUSP6 DUSP7 EFCAB6 EML3 ERC2-IT1 ESRRB ESS2 EVPL EXOC7 FAM168A
FAM204A FAS FBXO24 FDXR FGF21 FNDC11 FSTL4 GABRA4 GARNL3 GDF11 GDNF GFRA2 GLP1R GOLGA1 GPATCH4 GPR4 GPR45 GPR50 GRIN2C GRM8 GRTP1 GSTT4 GUCY2C H3-4 HBEGF
HECTD4 HERC2 HES2 HSD17B1 HTR7 HYDIN IDH3A IFNA6 IKBKB IKZF4 IL7 ILF3 INPP5E IQCE IRGC ITGB3 ITPK1 IVD JAK3 KCNC3 KCNC4 KCNJ14 KDM4C KLHL1 KRT36
KRT84 KRTAP4-7 LAT2 LCMT2 LCT LIMK1 LINC01711 LINC03124 LIPE LOC100130331 LOC100506571 LOC100507164 LOC399904 LOC440792 LOC646934 LOC729799 LRRC1 LY6G6D LZTR1 MAFK MAP1A MAPK11 MASP2 MAU2 MC1R
MCF2 MCFD2 MCM3AP MDM2 MEN1 METTL22 METTL2B MKRN3 MMP1 MROH7 MRPL35 MSH3 MTF1 MTOR MVB12B NAT10 NBR2 NCOR2 NECTIN1 NIPAL3 NOS1AP NOS2 NPY6RP NR5A1 NUP50
OMP OPRL1 OR10C1 OXT P2RX2 PAK1 PCDHA5 PCYT1B PDCD6 PDGFB PFDN4 PFKFB4 PHAF1 PI4KB PIAS2 PIDD1 PLAGL2 PLCL2 PLK3 POLH PPFIA3 PPME1 PRDM10 PRDM8 PRM1
PVT1 PYGO1 RABEP2 RABGGTA RECQL5 RETSAT RFPL2 RFX1 RITA1 RNF123 RNF40 RNLS ROM1 RPL18 RPL37 RPL3L RPL6 RPL7 RPL7A RPS13 RPS19 RPS23 RPS29 RPS4X RPS6KB1
RRP1B RTEL1 RTF1 S100A5 S1PR2 SAFB SAFB2 SATB1 SH2D3C SHANK2 SIGLEC8 SLC12A4 SLC15A1 SLC18A3 SLC24A1 SLC6A2 SMG6 SNAPC3 SNED1 SNPH SOCS1 SPATA2 SPRY4 ST3GAL5 STAM2
STK25 TAAR5 TAF4 TAF7L TAOK2 TAS2R7 TBC1D13 TBC1D29P TBX10 TECPR2 TIMELESS TK2 TMEM151B TMEM212 TMEM74B TMEM8B TMPRSS15 TOP3B TRAF3 TRIP11 TRPC7 TRPV5 TSGA10 TTC12 TTPA
TUBGCP4 UBA6 ULBP1 URB1 VPS13D VPS53 VSX1 WIPI2 XKR8 XPC YIPF4 ZBTB40 ZFP64 ZFR2 ZHX3 ZNF142 ZNF197 ZNF324 ZNF337 ZNF576 ZNF79 ZNF8 ZNF839 ZSCAN2 ZZEF1

Down-regulated or lower (300):
ACADVL, ACSM1, ADCY10, AIMP1, AMBN, APBA1, AQP2, AQP4, ARHGAP28, ART4, ASB7, ATP11A, ATP6V0A2, AURKA, AZGP1P1, BABAM1, BABAM2, BACH1, BAZ2A, BCL2, BICRAL, BIRC5, BLTP3B, BLVRA, BMPR1B,
BNIP1, BRD4, C1orf159, C2orf72, CAMKK2, CAMTA1, CASR, CBL, CBX8, CCN1, CCNI, CCSER2, CD3G, CD8B, CDC14A, CDC23, CDC25C, CDC5L, CDKL3, CDKN2A, CDY1, CENPO, CENPT, CGGBP1, CHAF1A,
CHTOP, CNBP, COL19A1, CRIP1, CSN3, CSRP1, CTDSPL, CTNNA1, CTNND2, CYLD, DAPK3, DCTN1, DDA1, DDX28, DGCR11, DKFZP434C153, DNAJC22, DNM2, DYRK1A, EGOT, EIF1, EIF4G2, EMILIN2, ENOPH1, ERAL1,
ERC1, ERVMER34-1, EWSR1, EYA3, EZH1, F10, FANCA, FANCC, FARS2, FASLG, FBXL5, FGF3, FGF6, FIP1L1, FKBP8, FMNL1, FOXC2, FOXJ2, FOXM1, FOXN1, FOXN2, FUBP1, FUS, GEMIN2, GFRA3,
GGA3, GJA8, GLRA1, GLYR1, GMEB1, GP6, GPATCH3, GPC5, GPR25, GPR6, GPR75, GRAP2, GRB10, GRIK3, GRIK5, GUCA1B, GUCY2F, H2AC15, HBP1, HDAC3, HIF1A, HJURP, HNRNPA3P1, HNRNPD, HNRNPDL,
HOXA2, HOXA6, HOXC11, HRH2, HS3ST3B1, HSPA12A, HTR1D, HTR6, HUS1, IFNAR2, IKBKE, IL2RA, ILRUN, JAK2, KCNA6, KCNV2, KIR2DL1, KIT, KLF12, KLHDC3, KLRD1, KMT2A, KRT12, KRTAP1-3, KRTAP2-4,
KXD1, L1CAM, LAMA1, LGI2, LOC51145, LPAR4, LPP, LRCH3, MAP7D3, MATCAP2, MCM9, MLLT10, MLST8, MPZ, MRTFA, MSX2, MUC5AC, MYCN, MYNN, N4BP2L1, N4BP2L2-IT2, NACA, NCAPH2, NENF, NRBP1,
NTHL1, NYX, OR1A1, OR7A17, OSGIN2, PACS1, PAM16, PCIF1, PDGFRB, PFN1, PISD, PKNOX1, PLA2G3, PLAAT2, PLCB2, POLDIP3, POLR1C, POLR1E, POLR1F, POU3F1, PPEF1, PPP5C, PPRC1, PPT2, PRDM2,
PRELP, PROX1, PRRG2, PRX, PSMC3IP, PTPN12, PXDN, PYHIN1, RAB30, RAB7A, RAD51, RALYL, RARB, RASGRP2, RASSF1, RENBP, RFTN1, RFX3, RGS9, RHEB, RIN3, RNF8, RPE65, RPS4Y1, RREB1,
RRP8, RUNX1, RUNX2, SARS2, SBSPON, SCGB2A1, SCN11A, SCN7A, SCNN1B, SEC22A, SEC24D, SETD1B, SFRP5, SGF29, SGSM3, SIRT6, SKAP1, SLC12A3, SLC14A2, SLC35D2, SMC4, SNRK, SNRPA1, SNTB2, SOD3,
SPART, STAMBPL1, SUGP2, SUPT7L, SYT11, TAB2, TADA2A, TAF7, TAPT1, TBC1D22B, TECTA, TEX41, TFAP4, TIGD6, TMEM131L, TNN, TOE1, TRD, TRIM48, TROAP, TSR3, TTC21B, TUT4, UIMC1, UMOD,
USP15, USP39, USP46, USP5, VAMP5, WDFY3, WDR55, WNT6, XIAP, ZAP70, ZBP1, ZFP2, ZFPL1, ZFY, ZFYVE9, ZMAT5, ZNF208, ZNF24, ZNF286A, ZNF287, ZNF384, ZNF493, ZNF506, ZNF609, ZSCAN12
